Set: Putative Hfl1 Galc Lovo GSE145662 1
Species: Mus musculus
Database: Enrichr library RNAseq Automatic GEO Signatures Mouse
Study: GSE145662
Set type: genes differentially expressed between conditions of a GEO RNA-seq study

Up-regulated or higher (250):
Usp12, Kcnab3, Malsu1, Sh3pxd2b, Lilrb4a, RP24-76P12.1, Gm15785, Mzf1, Cyth1, Tmtc1, Fzd3, Ttc39b, Trmt6, Gm10145, Pole4, Zfp667, Nphp1, Chka, Rps12l1, Dpp7, Apobec1, Gm3687, Reep3, Spry2, Rbm34,
Ifi27l2a, Ctsb, Eif4e2, Dnajc15, S100a6, Fbp1, Ccdc68, Cst3, Resf1, Syf2, Golga7b, Miip, Gm11604, Inpp5d, Ehf, Tmc5, Gm20379, Clspn, Clec1a, Ms4a6d, Rnf187, Emp3, Ms4a7, Gm13535, E2f7,
Tmsb4x, Krt18, Plscr1, Zfp976, Gm29668, Sgk1, Rab11fip4, Hint1, Adam1b, Selenom, Acap2, Rps28, Tnfrsf11a, Rpp40, S100a16, Gm14057, Tmem131l, Utp3, Man2b1, Vps37b, Gm11560, Hrc, Arhgap32, Zdhhc3, Ctdspl,
Sap30l, Usp18, Adcy7, Gm17808, Acp5, Ptcd2, Asb1, Gm10784, Tagap, Smarcc1, Rsad2, Slc25a33, C1qc, Stx7, Nupr1, Tpst2, Nudt16, Syn3, Slc35b1, Leng1, Socs2, Ifit2, Fam241b, Clcn6, Npm3,
Ndufaf6, Gm8719, Gusb, Zfp91, Pappa2, Ifitm1, Tnr, Tacc1, Mtfmt, Bcas3, Pphln1, Anxa1, Tifa, Krt16, Gm7901, Ndufa11, Phf11b, Axl, Mr1, Eps8l2, Tpt1-ps3, Ndufc2, Gtf3a, Selenbp2, Bicdl1,
Gm5141, Cd86, Nfkbia, Serpinb8, RP23-402O17.1, Rps18-ps5, Fam3c, Sh2d1b1, Gm14314, Id1, Gm14539, Synpo2, Efnb2, Gm42927, Trabd2b, Tubb2b, Gatc, Slc25a32, Med4, Catsperb, Naglu, Ppm1a, Spata7, Slc43a3, Asgr2,
Mims2, Ifi203, Zfp36, Rps16, Tpgs1, Ube2l3, Acbd6, Tmem234, Ubald2, Prrc2c, Fam168b, Il6ra, Syngr1, Cldn4, Ca3, Mvp, Lamtor2, Gstt1, Gm14686, Qser1, Gm8813, Chaf1a, Sem1, RP24-502E20.3, Gm5270,
Fgf8, Nol3, Rpl37, F5, Clip1, Lgmn, Rpl3-ps2, Tmem72, Atp6v0d1, Hs3st1, Atp5mc1, Ndufb5, Polr1f, Cd180, Oas3, Mgp, Mdfic, Bcl2a1b, Akr1e1, Ctsa, Bcl10, Lnx2, H2bc14, Nfatc1, Dynlt1b,
Erc1, Tm4sf1, Manbal, Ppp2r2d, Gm16409, Slc7a8, Srp72, Gm5388, Abca7, Per1, Jam2, Mndal, Fcrl2, Nr3c2, Psmc1, Rpl36a-ps2, Palmd, Smim7, GM11518, Klf6, Rhot2, Cltb, Gm12896, Pla2g12a, Was,
Gm9762, Oasl1, P2ry12, Gm12895, Ndufs8, Lzic, Man2b2, Ifi44, Cxcl10, Cdkl2, Pttg1ip, Trem2, Atp5mj, Rin3, Irak2, Col10a1, Mlph, Tbc1d2, Rbx1, Tlr7, Gm6043, Hspe1-ps6, Cd24a, Gpx3, Xaf1

Down-regulated or lower (250):
A130010J15Rik, Abcc5, Acad10, Adam8, Ak4, Aldoc, Amd-ps3, Ammecr1l, Ampd2, Angpt2, Angptl4, Arhgap18, Arhgap6, Arpin, Ascc1, Atat1, B3gnt4, Bclaf3, Blcap, Bmp2, Bnip3l-ps, Brinp3, Btbd8, Btg2, Camk4,
Cbx8, Ccl5, Ccl8, Ccnb1-ps, Cd4, Cd74, Cdc42ep3, Cdk14, Cers4, Cldn11, Cldn15, Cmtr2, Creb3l1, Cxcl9, Ddx3y, Dedd2, Dner, Dnmt3c, Doc2b, Dpagt1, Dpy19l2, Ebf4, Eef1a2, Efna1, Efna5,
Eif3s6-ps4, Elovl6, Emc2, Emx1, Enox2, Eomes, Epor, Ereg, Erlin1, Ero1a, Esm1, Ess2, Exo1, Fam13a, Fam169b, Fam177a, Fancc, Fbll1, Fjx1, Frmpd3, Fsbp, Gbp3, Gcnt4, Rgs16, Gimap3,
Gm13418, Gm14608, Gm15497, Gm15936, Gm16439, Gm18821, Gm20518, Gm28230, Gm28530, Gm28557, Gm29763, Gm42451, Gm4841, Gm4895, Gm5697, Gm5828, Gm5867, Gm5898, Gm6170, Gm7664, Gm8823, Gm9023, Gpr176, Gstcd, Gzf1,
H2-Aa, H2-Ab1, H2-Ea, H2-Eb1, H2-M5, Hk2, Hmga1b, Hmgcs2, Hmox1, Hnf1a, Hnf4g, Hoxa6, Ift172, Igdcc4, Igfbp3, Igip, Iigp1, Ikzf2, Il1b, Inhba, Inhbb, Irf6, Isl2, Ivns1abp, Jph1,
Kcnj2, Kctd11, Kctd15, Klhl29, Lax1, Ldhd, Lef1, Letmd1, Lhx4, Lrp4, Lrrn2, Mamdc4, Matcap1, Med20, Micall2, Mme, Mmp17, Pfn2, Mri1, Ms4a4b, Msmo1, mt-Co3, Mus81, Mylk, Nbr1,
Nek9, Nle1, Nlgn1, Nnt, Nr1i2, Nrxn3, Nt5dc3, Oard1, Onecut3, Oprm1, Optc, Pde4a, Pfkfb3, Pfkfb4, Pgam1-ps2, Pgbd5, Pgk1, Phf8, Phgdh, Pla2g4a, Plin2, Plod2, Plppr3, Poll, Polm,
Ppil1, Ppp1r10, Ppp1r2-ps4, Ppp1r3f, Prag1, Prdx3, Prelid3a, Pgf, Ptpn18, Ptpro, Rfx3, Rimklb, Rinl, RP24-313C11.3, Rpl17-ps4, Rpl17-ps9, Rpl7-ps9, Saa3, Sacs, Scarf1, Septin1, Shox2, Slain1, Slc16a13, Slc1a1,
Slc24a1, Slc39a1-ps, Slc39a5, Slc44a3, Smpd3, Smug1, Sncaip, Spon1, Srgap3, Stk36, Stx11, Suv39h1, Syde1, Syt1, Szt2, Tagln, Tbc1d25, Tcea1-ps1, Tcf12, Tdg-ps2, Tgif2, Tll1, Tmco6, Tmem74b, Tox,
Trac, Trim32, Troap, Trp53bp1, Tubd1, Tube1, Twist1, Txndc15, Unk, Usp29, Wee1, Xkrx, Zap70, Zbtb40, Zbtb48, Zfp119b, Zfp160, Zfp189, Zfp382, Zfp526, Zfp605, Zfp663, Zfp712, Zfp747, Zfp760
